# Showed Suppressed Immune-Related Abotion GSE115055 1

Organism: Mus musculus
Source: Enrichr library RNAseq Automatic GEO Signatures Mouse
Set type: genes differentially expressed between conditions of a GEO RNA-seq study

Up-regulated or higher (250):
3110070M22Rik, 4833420G17Rik, 4930523C07Rik, 5730507C01Rik, Add2, Adgrg3, Ahcyl, AI467606, AK157302, Akap11, Akap19, Ano2, Apof, Appl1, Arg2, Arhgap30, Ascc3, Bglap3, Brwd3, Cabp7, Calcrl, Ccdc170, Ccdc18, Ccdc77, Ccl27al,
Ccr1, Ccr1l1, Cdh6, Ceacam11, Ceacam12, Ceacam23, Ceacam3, Ceacam9, Ces1a, Cox18, Creld2, Crtac1, Csrnp2, Cts3, Ctsm, Cwf19l2, Cxcl2, Cyp17a1, Cyp4f18, Dnajc2, Duoxa2, Eif2ak2, Erap1, Ercc5, Eya1,
Fasl, Fbln7, Fbxl21, Fcgbp, Fech, Fer, Fnip1, Gbp2b, Gbp4, Gbp9, Gfus, GM10025, Gm10039, Gm10243, Gm12191, Gm13394, Gm14288, Gm14542, Gm14584, Gm14681, Gm17067, Gm18734, Gm21596, GM21750, GM21958,
GM21967, Gm37102, Gm37515, Gm38261, Gm42718, Gm42785, Gm4353, Gm4366, Gm44126, Gm44715, Gm4735, Gm5829, Gm5884, Gm6206, Gm7276, Gnat2, Got1l1, Gpcpd1, Gramd2b, Grk4, Grn, Gstm2, Gucy1b2, Gucy2d, H2-T24,
H2bc18, H4c9, Hba-a2, Hjurp, Hook1, Hsp90b1, Ifi44l, Il17rb, Il1r1, Il1rap, Ipp, Itga2, Itpa-ps1, Itpr2, Izumo1, Kcne4, Kdm3a, Kdm6a, Kel, Klhl7, Krt42, Lnx1, Lrp12, Marchf7, Mcfd2,
Megf11, Mgat4a, Mid1, Mitf, Atr, Moap1, Mtfmt, Myh4, Myo1g, Nars1, Nceh1, Ndrg4, Nppc, Nt5e, Nvl, Osmr, Ostm1, P3h1, Pappa, Pcdhb22, Pdhb, Pdk4, Pdlim4, Phb1, Pi4k2b,
Pibf1, Pirt, Plac9, Plekhh2, Pnma5, Ppm1h, Pqbp1, Prkag2, Prkcq, Prl3a1, Prl7a1, Psg-ps1, Psg16, Psg18, Psg19, Psg22, Psg23, Psg26, Psg27, Psrc1, Pum3, Ranbp2, Rcbtb2, Recql, Rfx3,
Cck, Rnh1, Rnpc3, Rpl15, Rpl15-ps3, Rpl35a-ps2, Rpl35a-ps3, Rpl35a-ps4, Rpl35a-ps6, Rps15a, Rps2-ps10, Rps6ka3, Rpsa, Rrm1, Rufy2, Scd3, Scnn1b, Septin6, Aig1, Sf3b1, Slc22a5, Slc36a4, Slc4a5, Slfn2, Slfn9,
Smc1a, Smc3, Smc5, Soat1, Spag5, Spta1, Ss18, St8sia5, Star, Taf1, Taf4b, Taf7l, Tank, Tasor2, Tbc1d15, Tceanc2, Tes, Tfpi, Tgoln1, Thoc2, Tmem254, Tmem40, Tpp1, Treml6, Trmu,
Ttyh2, Tuba1c, Upk3a, Usp15, Usp39, Vmn1r-ps73, Vmn2r-ps104, Washc4, Wdpcp, Wfdc12, Xlr4a, Ydjc, Zbtb35, Zfp11, Zfp300, Zfp715, Zfp738, Zfp950, Zfp966, Zfp973, Zfp975, Zfp984, Zfp991, Zmat4, Znf41-ps

Down-regulated or lower (250):
1700001O22Rik AAdacl4fm3 Acadl Acads Actn1 Adarb1 Adcyap1r1 Adgrg1 Adra2b Afm Afp Agap3 Agfg2 Ahcy AI661453 AIM1 Ajuba Aldh1b1 Ambn Amotl2 Apob Arhgap26 Arhgap44 Arhgef17 Arid3b
Asap1 Ass1 AU018091 B3gnt7 Bag3 Bahd1 Bicdl1 Bmper Bri3bp C1s1 C2cd2 CAAA01093181.2 Cadm4 Cbx2 Ccnd2 Cd276 Cds1 Cfap74 Cgref1 Chmp4c Chsy1 Cldn23 Cln6 Cmtm4 Cnih2
Cobl Col23a1 Crlf1 Csk Cxxc5 Cygb Cyp21a1 Ddr1 Dlx3 Efna5 Efnb1 Ehd1 Eif3j1 Elavl4 Eln Epb41l4a Epn3 Erdr1x Ergic1 Esx1 Etv6 Fam167a Farp1 Fbxo46 Fgfrl1
Fhdc1 Fkbp10 Foxc1 Foxj1 Frmpd1 Fzd7 Gabra5 Gabrd Gadd45gip1 Gal3st3 Galnt10 Gapdh Gatad2a Gdpd5 Gjb2 Glis1 Gm11249 Gm14038 Gm14414 Gm15501 Gm17383 Gm17936 Gm3654 Gm4204 Gm6641
Gm7334 Gm7696 Gna12 Gpc1 Gpi-ps Gprc5a Grin2d Heg1 Hnrnpd Hs6st1 Hsd11b2 Hyi Igf2 Irx3 Irx4 Itpkb Josd1 Jup Kat2a Kcnc4 Kcnf1 Kcnk5 Kctd15 Kdf1 Rbp2
Kifc3 Klhl42 Lats2 Lrp8 Maml1 Map2k3 Mboat7 Mex3d Mfhas1 Mfsd12 Mgll Mmp15 Mov10 Mroh7 Mtcl1 Myo1e Myo1d Nacc2 Nck2 Ngfr Nkain1 Nkain4 Nlrx1 Nog Nr2f6
Nuak1 Olfml2a Or2q2-ps1 Osbp2 Otop1 Pagr1a Palm Pard6b Patz1 Pcsk9 Pdgfb Pdgfrb Pepf Phc2 Phf13 Pip5k1b Pitx1 Plcg2 Plekhg6 Plekhh3 Plxna2 Plxnb2 Pmepa1 Podn Ppp1r9b
Ppp2r2c Prkaca Proc Rassf3 Relt Rflnb Rgma Rhbdf2 Rhpn2 Ripor1 Rnf157 Rnf208 Rpl26 Rpl34-ps1 Rps2 Rps2-ps6 Rps6ka1 Rufy4 Rxra Ryr1 Sack1f Scd2 Tdh Serpina1d Serpinc1
Sh3bp1 Six2 Slc25a51 Slc45a3 Slc45a4 Slc5a6 Slc7a5 Slc7a8 Slc9a2 Smad1 Smap2 Snap91 Snrpn Sord Spint2 Spns2 Sppl3 Spred2 Ssbp3 Ssbp4 Stab2 Stard8 Stk40 Sulf2 Tbc1d4
Tgif2-ps2 Tmem108 Tmem200b Tmem94 Tnfrsf18 Tns4 Tomm40 Tox2 Tpcn1 Tprn Trhr2 Tsga10 Tsku Ttc7b Tyro3 Ubash3b Ubl3 Ubqln2 Ubtd1 Wasf1 Wwc1 Yap1 Zfand3 Zfp395 Zfp423

Study: GSE115055
